# PRDM14 (DataSet_01_45)

Organism: Homo sapiens
Source: KnockTF
Method: differential expression after knockdown or knockout of a transcription factor or cofactor; direction is not given

Most changed genes, in the source's order (500):
IGFBP5, EMP1, PLAU, FOXD1, PRSS23, SERPINE1, IGFBP7, KCNF1, IER3, FZD2, COL5A1, GREM1, IL11, TIMP3, PAPPA, FAM43A, TGFBI, MSX1, ANKRD1, EDN1, GLIPR1, CCDC92, CADM1, TNC, GDF15,
ALPK2, NPPB, F2RL1, PRICKLE2, S100A6, NOX4, ITGA5, CD44, AXL, UBE2J1, TBC1D9, KLF6, COL8A1, SPP1, RGS10, PALLD, PNMA2, DKK3, COL1A1, AHNAK, RHOB, ACTC1, MAFB, DDIT4, VGF,
CNN1, PRPH, NLRP7, FLNC, PTHLH, GDF3, HSPB8, CAPN2, COL7A1, S100A16, F3, STMN2, CER1, CYGB, CAMKV, MIR503HG, GADD45A, MFAP5, KCNG1, BCAR3, FJX1, LGALS1, ZFHX3, OAF, UPP1,
LOX, THBS1, STC2, VLDLR, SYTL2, CSRP1, RBP1, JUN, CDH6, CPA4, BTG2, ANTXR2, PLAT, NUAK2, PHLDA1, COL1A2, CDH11, SMOX, SLC16A3, APCDD1L, CAVIN1, H2BC12, HPCAL1, PTGER4, CDKN1A,
EPHA2, FOXQ1, TERF1, CAV2, CAV1, CAMK2N1, COL22A1, TAGLN2, RGL1, AFAP1L2, PLAUR, ALCAM, ASS1, SVEP1, NABP1, PTPRZ1, PRNP, ATF3, CLIC6, PDGFB, NRCAM, FBN2, C2CD5, GPR87, HLA-B,
EPHB1, SPOCK2, BMPR2, SFN, UGCG, TIMP2, PPP1R18, KRT80, SEMA3C, IGFBP6, HMOX1, WNT7A, MT1X, FRMD4A, CLDN11, CDC42EP3, EEF1A2, IDS, CD248, USP3, CHST4, S100A3, CDCA7, COQ3, LHX1,
TFPI, ZFAND2A, TRIB3, TTC29, TACC1, CTSB, CALB2, DNER, NGF, TRIM8, GYPC, RHOBTB3, ADM, EMILIN2, ELF4, PRKAG2, MYH2, SMYD2, CCN1, VIM, EFNB2, RPRML, EBI3, NKAIN4, LPP,
RAB31, TNFRSF12A, LMNA, IGFBP4, DNMT3B, ESAM, PCDH18, CNMD, TRAM2, ZNF518B, DUSP3, CDH2, LRRC8A, SPARC, TMEM123, MN1, GINS2, RBM24, SRPX2, FOXC1, CHD5, MYH9, ADAM19, DIAPH2, FRMD6,
NASP, CCN2, RHOC, CSDC2, CXCL14, PXDN, COL5A2, CLDND2, GJB2, CUEDC1, RGS20, ARHGAP10, CCND1, DAB2, PHLDA2, EHD1, INA, NETO2, LIMCH1, PCED1B, COL17A1, GPRC5C, PTMA, AASS, SPON1,
FAM24B, PTPRM, SOX2, NEK6, DENND2A, DUSP1, TNFAIP1, CHRNA9, PDLIM1, PIP5K1C, ITGA3, SC5D, PDLIM7, CLC, IL1A, PEAR1, PAQR3, SVIL, MCM6, ITGAV, FST, CALD1, CCDC50, MAP7, HCFC1R1,
GAS6, SMAD3, PIM2, TSPAN5, MYCN, LMCD1, NDRG1, CYP1B1, CXCL12, FLNB, SLC1A4, CGNL1, ZNF185, RIDA, ANXA2, IER5L, ZFP36L1, MOSPD1, PPP2R2C, STC1, IL32, INPP1, HESX1, PEA15, PHF19,
ACTA2, TAGLN, SIPA1L2, FLRT2, CYB5A, CALCA, LIMS1, SCHIP1, H4C12, ULBP1, CTHRC1, MBNL2, CTIF, CHST13, SELENOV, INHBE, DPPA2, IQGAP2, CYTL1, L1TD1, TSPO, ZSCAN10, MAMDC2, PFKP, VAMP5,
SLC25A37, UCN2, CDC42EP1, TXNIP, MAP1LC3A, PDZD4, IER5, GPAT3, TNFRSF10B, NBL1, CA4, DUT, MRGPRF, ST8SIA2, FKBP9P1, CPXM2, GMNN, PDGFC, ENC1, DPPA5, NRP2, BMF, KRT7, BPHL, FRAT2,
TMT1A, BGN, SERPINE2, PIEZO1, PLA2G3, GADD45B, BMP4, SLC33A2, SALL2, ID3, ATOSB, PRKCA, TP53INP1, HBEGF, SYT11, PDLIM3, ATP5MC1, ITGA6, GBE1, PDGFRB, ACTN1, OLFML3, HEY1, CHCHD3, SULF2,
FOSL1, TUFT1, RILPL1, TRIM71, TWIST1, SLC35D2, MACROH2A2, SLC66A2, SH3BGRL3, ANXA2P1, MCM5, WNK4, SOX15, SDC4, GAL, PSMB10, TNFRSF21, CHST7, RAB32, SERTAD4, ZDHHC22, TAC1, PSME3, ODZ3, PLA2G4C,
NDRG4, SAP30, LAMC1, ADAMTSL4, GFPT2, PPIL1, SLC29A1, OVOL2, TTC31, CRABP2, CDC42EP4, YPEL5, SRXN1, TIMM8A, TTC3, UCKL1, SPATA18, VSNL1, PAF1, EBPL, RIPOR1, CMAS, LGALS3, SLC3A2, LYAR,
LOC541471, ANKRD10, FAM89B, PLEK2, PFAS, GLDC, RGS16, EDEM1, RPUSD3, SMARCE1, ANXA3, PLK2, LIN28B, ZNF512, ARID5B, ANXA1, LAMA5, SQSTM1, KCNS1, ALDH1A3, COL4A2, DTNA, SLC2A14, LIPG, ANXA5,
FZD5, PAG1, APCDD1, THY1, SH3PXD2A, CHST9, MXD1, SDC1, CPE, GARIN1B, PARP1, ATP2B4, ZNF18, DPYSL4, TGIF2, IRX4, DERA, ISG20, SLC2A1, H4C8, RASSF1, TMEM64, RPL36A, EMG1, HABP4,
SYT4, JADE1, ACKR3, ZYX, RTN4IP1, TMCC1, WARS1, TGFB1I1, RBM25, KLF11, COL4A5, TSC22D3, PHC2, PPP3CC, GNG4, SPOCD1, ITPR3, OCIAD2, RAB22A, AXIN2, SH3BP4, SH3RF2, SMARCC1, ZNF649, MACROH2A1,
KRT19, WEE1, CCDC24, CBFB, DDX39A, TSPAN3, THOC6, ATP5PD, SNAI2, MMP23B, RUNX3, PPFIBP2, KLHL42, NTNG1, SOX18, LOC401321, IRS2, PIPOX, ARHGAP21, S100A11, TENT5A, ARHGAP22, RFTN1, EXT1, STK40
